Organism: Homo sapiens
Source: Enrichr library LINCS L1000 Chem Pert
Set type: genes differentially expressed after treatment with a drug or compound
Resource: https://clue.io/

Up-regulated or higher (48):
- CCL20 (C-C motif chemokine ligand 20)
- NMU (neuromedin U)
- SYBU (syntabulin)
- RARRES2 (retinoic acid receptor responder 2)
- ZNF395 (zinc finger protein 395)
- PIK3CA (phosphatidylinositol-4,5-bisphosphate 3-kinase catalytic subunit alpha)
- ELF1 (E74 like ETS transcription factor 1)
- PMM2 (phosphomannomutase 2)
- HLA-DQB1 (major histocompatibility complex, class II, DQ beta 1)
- ASS1 (argininosuccinate synthase 1)
- SQLE (squalene epoxidase)
- XIST (X inactive specific transcript)
- PRDX2 (peroxiredoxin 2)
- BID (BH3 interacting domain death agonist)
- TFPI2 (tissue factor pathway inhibitor 2)
- SOX4 (SRY-box transcription factor 4)
- KLHL24 (kelch like family member 24)
- OPN3 (opsin 3)
- ATP11B (ATPase phospholipid transporting 11B (putative))
- SLC7A8 (solute carrier family 7 member 8)
- GPRC5C (G protein-coupled receptor class C group 5 member C)
- OSER1 (oxidative stress responsive serine rich 1)
- DHCR24 (24-dehydrocholesterol reductase)
- ANKRD10 (ankyrin repeat domain 10)
- BMP2 (bone morphogenetic protein 2)
- TNS1 (tensin 1)
- FKBP1B (FKBP prolyl isomerase 1B)
- DPP4 (dipeptidyl peptidase 4)
- RCBTB2 (RCC1 and BTB domain containing protein 2)
- RAPGEF5 (Rap guanine nucleotide exchange factor 5)
- CHST1 (carbohydrate sulfotransferase 1)
- SHB (SH2 domain containing adaptor protein B)
- GNA15 (G protein subunit alpha 15)
- WT1 (WT1 transcription factor)
- TOB1 (transducer of ERBB2, 1)
- HSPA6 (heat shock protein family A (Hsp70) member 6)
- GUCY1A1 (guanylate cyclase 1 soluble subunit alpha 1)
- PAX8 (paired box 8)
- PTGS1 (prostaglandin-endoperoxide synthase 1)
- E2F2 (E2F transcription factor 2)
- IRS2 (insulin receptor substrate 2)
- ALB (albumin)
- IGFBP2 (insulin like growth factor binding protein 2)
- SOD2 (superoxide dismutase 2)
- A2M (alpha-2-macroglobulin)
- SCG5 (secretogranin V)
- NPEPL1 (aminopeptidase like 1)
- MMD (monocyte to macrophage differentiation associated)

Down-regulated or lower (61):
UPK1B, AXL, IFIT1, STOM, GALNT1, SRSF3, SYNCRIP, NEK7, TMEM47, SRGN, PDLIM5, GJA1, GYG1, ANP32E, PMP22, CBR3, ALDH1A3, ATF5, DUSP6, MMP1, PEBP1, NUCKS1, TCN1, JADE2, NAV3,
S100A9, TFPI, SPP1, CCNA2, EDNRB, LTF, CD44, LOX, ALCAM, CCN2, BEX3, ITGA6, BCL2, HMGA1, HLTF, PHACTR2, CRIM1, AMIGO2, CYBA, POLE2, RPS11, CSGALNACT1, COPS7A, OLFM4, UAP1,
PHLDA1, STAT1, SERPINE1, STMN1, LOXL2, MYLK, SRPX, TFF3, CIRBP, ADRB2, DKK1

Gene list: LJP006 MDAMB231 24H-Y-39983-10
